LJP005 HEPG2 24H-neratinib-10
Homo sapiens, Enrichr library LINCS L1000 Chem Pert

Set type: genes differentially expressed after treatment with a drug or compound
Resource: https://clue.io/

Up-regulated or higher (88):
FCHO1, AKR1B10, PALLD, IL1R1, CYP4F3, SELENOP, CREB3L2, CBS, CEBPB, MAN2A1, ASNS, DDIT3, BID, SQSTM1, PHGDH, RBP4, TF, MYO10, GPX2, EIF4EBP1, SRC, ERAP1, AKR1C1, SEL1L3, ASPH,
AKR1C2, RAB4A, MBP, TXNRD1, FTH1, TSC22D3, TRAF5, GSE1, HP, GCLC, CAST, PIEZO2, SHMT2, DDIT4, MTHFD2, CCDC92, NUPR1, SLC39A8, SLC7A1, PCK2, KCNK1, EFHD1, YARS1, STC2, SARS1,
TTC39A, PFN2, DENND2D, XPOT, ACP5, SLC38A1, TMEM176A, ATF4, FGB, TPBG, AARS1, TSKU, SDS, GOLGA8B, CERS6, UGDH, WIPI1, CDC42BPA, RAP2A, RHOQ, TMEM176B, PXDN, GOLGA8A, IGKC, GLUL,
SEMA3C, CPT1A, RXYLT1, NBPF10, FGA, PSAT1, PCDH17, PIP4K2A, SERPINB1, CP, TRIB3, ARHGEF2, PDE4DIP

Down-regulated or lower (78):
ARHGEF3, BIRC5, BTBD3, CALB1, CCN2, CCNF, CCR2, CD200, CD320, CHST2, COL1A1, COL1A2, CPB1, CRYBG1, CXADR, CXCL8, DEGS1, DHCR24, EMP1, FDFT1, FEN1, FIS1, GAL, GJA1, GRIA2,
H1-2, HBB, HMGCS1, HOXB6, ID3, IER3, IGL, ITPR1, JUP, LAMP5, LEF1, MAGEB2, MDK, NAT1, NEDD9, NELL2, NKX3-1, NREP, NSG1, NT5DC2, NUDCD3, PARP2, PCP4, PNP, PSMA2,
PTCH1, QPCT, RBPMS, REEP1, RELN, S100A4, S100A6, SCD5, SFRP1, SFRP4, SKIC8, SLC2A3, SOX4, SPARC, SPTBN1, SQLE, SQOR, STMN1, TCF4, TLE4, TMEM158, TSPAN1, TSPAN6, TXNIP, UBAP2,
UBE2S, VCAN, VIM
